Tranexamic Acid-2000 mg/kg in CMC-Rat-Heart-1d
Rattus norvegicus, Enrichr library DrugMatrix

Set type: genes differentially expressed in rat or human cells and tissues after a compound
Resource: https://ntp.niehs.nih.gov/drugmatrix/

Up-regulated or higher (341):
Abcb6 Acaa2 Acad8 Acadm Acadvl Actn2 Acy1 Adam15 Adamts9 Adamtsl4 Adora3 Adprhl1 Adprs Afg3l2 Agl Agrn Akr1b1 Akt1 Alas1 Alas2 Alox15 Alpk3 Ankmy2 Ankrd10 Anp32e
Anxa1 Aoc3 Ap2m1 Arap1 Arhgap21 Asxl1 Atf3 Atp1b1 Atp5f1d Atp5mc1 Atp5mc2 Atp5mc3 Atp5po Bag3 Bckdhb Bckdk Bhlhe41 Bpnt1 Bri3 Brox Bzw1 Bzw2 C1h19orf12 C1qbp Ca3
Cav1 Cavin1 Ccdc141 Ccl2 Ccl5 Ccng1 Cd36 Cd63 Cd74 Cdc50a Cdipt Cdk11bl1 Cdkn2c Cdv3l1 Cfl1 Chd4 Cidea Clic2 Clu Cnppd1 Col4a1 Copa Cops4 Cops9 Coq10a
Cox14 Cox18 Cpd Cpeb4 Cryab Cs Csrp1 Csrp3 Cxcl11 Cycs Cyp4b1 Dab2ip Dcn Ddi2 Ddx54 Decr1 Dennd2b Dennd5a Dgat2 Dhrs7c Diaph1 Dlat Dlc1 Dnajc15 Dnpep
Dock9 Dram2 Dsp Dusp7 Dync1i2 Dync1li2 Eef2 Egln1 Ehd2 Ehd4 Eif2s3 Eif5 Emc10 Fasn Fkbp1a Flna Fmnl3 Furin Gadd45a Gars1 Gask1b Gda Gdi2 Gfpt2 Glod5
Gnb1 Gpc1 Gpcpd1 Gpihbp1 Gpx3 Gspt1 Gstp1 Hadh Hadhb Hbp1 Herpud1 Hip1 Hmga2 Hnrnpa1 Hnrnpm Hrc Hrg Hspa8 Hspb6 Htra1 Id1 Id3 Idh3g Ifngr1 Il2rg
Inhbe Ints13 Itpa Ivns1abp Jade1 Jam2 Jup Kat2b Kgd4 Klf9 Lamp1 Lamtor2 Laptm4b Ldb3 Ldha Ldhal1 Lmcd1 Lmod2 LOC685548 LOC690109 Ltbp4 Marchf6 Mavs Mbtps1 Mdh2
Mfap5 Mknk1 Mmp15 Mmrn2 Mrpl28 Mrpl43 Mrps23 Mrps9 Mxd4 Myadm Mybpc3 Myh9 Myo9b Mypn Ncoa1 Ndel1 Ndufa5 Ndufb10 Ndufb11 Ndufs7 Nedd4 Nedd8 Nid2 Nlgn2 Nme2
Nrep Obscn P4hb Pcca Pck1 Pcmtd2 Pcolce Pdia3 Pdk2 Pdk4 Pdlim1 Pdlim3 Phb2 Phlda3 Pik3ip1 Pitpnb Plbd2 Plk2 Pmpca Pnpla2 Pnrc2 Poglut3 Pole4 Polr3a Popdc2
Ppfibp1 Ppp1cb Ppp1r18 Ppp2ca Ppp3r1 Prc1 Prdx2 Psmd3 Psme1 Ptgr1 Ptp4a3 Ptpa Pxylp1 Pyroxd2 R3hdm2 Rab11fip5 Rack1 Ramp2 Rapgef5 Resf1 Retsat RGD1561181 Rhoc Rnasek Rnf10
Rps15 Rps19 Rtn2 Samm50 Schip1 Scn4a Scn7a Sctr Sdcbp Sdhb Selenop Serf2 Sf3b2 Sh3bgr Shank3 Slc25a4 Slc26a8 Slc48a1 Slc4a1ap Sln Slu7 Snw1 Snx3 Snx33 Sox18
Sparcl1 Sptbn1 Srsf11 Srsf5 St3gal5 Stat3 Stmn1 Strn4 Sub1 Swi5 Tacr1 Tagln2 Tcp11l2 Tfam Tie1 Timm13 Timp4 Tjp1 Tle5 Tmed9 Tmem134 Tmem212 Tmem256 Tmem38a Tmem50a
Tmem65 Tnni3 Tob2 Tomm22 Tpm4 Tpp1 Tpt1 Trak1 Trappc13 Trim35 Trim63 Tsc22d4 Tspan12 Tspan3 Ttn Tubb4b Tubb5 Tyrobp Ube2j2 Ubl3 Ubr4 Ubr5 Ucp1 Uqcrc2 Urod
Use1 Usp14 Usp2 Usp5 Vdac2 Vdac3 Vegfa Vim Vps25 Vps29 Wbp2 Wdr13 Wls Xirp1 Zdhhc4 Zfp36l2

Down-regulated or lower (259):
Abhd8, Abi1, Acadl, Acat1, Acot13, Acsl1, Acta1, Acta2, Akr1a1, Aldh6a1, Amfr, Araf, Arl1, Asic3, Atg12, Atp5f1a, Atp5f1c, Atp5mf, Atp5pb, Babam2, Bach1, Bgn, Bmal1, Ca14, Calm2,
Casq2, Cav3, Cavin2, Cavin3, Ccdc47, Ccn2, Ccnd2, Cdc42, Cdc5l, Cdkn1a, Chordc1, Chpt1, Churc1, Ciao2a, Cisd1, Ckm, Clta, Cmbl, Cmc1, Cmpk1, Coa5, Col6a3, Copb2, Cox17, Cox5a,
Cox6a2, Cox7a2l, Cox7b, Cox8b, Ctdsp1, Cxcl12, Dstn, Dusp3, Dynll1, Dynlt3, Echs1, Eci3, Eef1b2, Eef1g, Efnb3, Egln3, Eif2s1, Eif2s2, Emc2, Etfb, Fabp4, Fam162a, Fh, Fhl2, G0s2,
Gabarap, Ghdc, Gja1, Grpel1, Gsta2, Guk1, Hcfc1r1, Hhatl, Hibadh, Hk1, Hltf, Hmgb1, Hmgn1, Hopx, Hprt1, Hsd17b10, Hspa5, Hspb7, Htra3, Ibsp, Idh3a, Ift38, Igfbp6, Inpp5a, Itga7,
Kank1, Katnbl1, Kcna2, Khk, Kpna3, Ldaf1, Ldhb, Lgals1, Lgals3bp, LOC100910558, Lum, Lypla1, Lyz2, Mag, Manf, Mfn1, Mfn2, Mgat3, Mgp, Micos10, Mims1, Mmp2, Mrfap1, Mrpl15, Mrpl18,
Mrpl27, Mrpl3, Mrpl41, Mrpl45, Mrps18a, Mrps28, Mrps35, Mrps5, Msantd4, Msrb1, Mtss1, Mtx2, Mvk, Myl3, Mylk3, Nap1l4, Napa, Ndufa3, Ndufb5, Ndufb7, Ndufb8, Ndufs2, Ndufs6, Ndufv2, Nfib,
Nipsnap1, Nme6, Nnt, Nop10, Nptn, Nr1h2, Nudt3, Nudt4, Nudt7, Ola1, Pabir1, Pacc1, Palm2akap2, Pcsk7, Pdk1, Pecr, Perp, Pfdn5, Pgam1, Pgap6, Pkdcc, Plaa, Pln, Pmvk, Pofut2,
Polr2f, Ppp1r14c, Ppp1r3c, Prkar1a, Prph, Prps1, Prpsap2, Psmb3, Psmb4, Pth2r, Pts, Pxmp2, Pxmp4, Qki, Rab11b, Ran, Rangrf, Rcan2, Retreg1, Rnf7, Rpl10, Rpl29, Rpl32, Rpl35a, Rpl6,
Rps10, Rps11, Rps17, Rps3a, Rps5, Rps6, Rps7-ps20, Rps8, Rpsa, RT1-Da, Rtn1, Sdhd, Selenof, Septin2, Serpini2, Shmt2, Slc16a1, Slc25a3, Slc35f5, Slpi, Sltm, Smad5, Smpd1, Smyd2, Snrnp27,
Son, Sparc, Spink8, Sulf2, Tbca, Tfrc, Tgoln2, Timm17a, Timm21, Timm8a1, Tln2, Tmem126a, Tmod1, Tomm20, Tpm1, Trak2, Tsc22d1, Txlnb, Txn1, Uba3, Ube2g1, Ube2z, Ubqln1, Ugp2, Uqcrh,
Vamp4, Vegfb, Wdr83os, Ybx1, Ybx3, Ywhag, Ywhah, Zfp36l1, Zfp638
